# LJP005 SKBR3 24H-NVP-AUY922-0.12

Organism: Homo sapiens
Source: Enrichr library LINCS L1000 Chem Pert
Set type: genes differentially expressed after treatment with a drug or compound
Resource: https://clue.io/

Up-regulated or higher (92):
- NAXD (NAD(P)HX dehydratase)
- CRYZ (crystallin zeta)
- DCN (decorin)
- MDFIC (MyoD family inhibitor domain containing)
- PAMR1 (peptidase domain containing associated with muscle regeneration 1)
- HSP90B1 (heat shock protein 90 beta family member 1)
- ENPP2 (ectonucleotide pyrophosphatase/phosphodiesterase 2)
- CGA (glycoprotein hormones, alpha polypeptide)
- CASP7 (caspase 7)
- NDP (norrin cystine knot growth factor NDP)
- PTGES (prostaglandin E synthase)
- PSG5 (pregnancy specific beta-1-glycoprotein 5)
- MFAP3L (microfibril associated protein 3 like)
- SNX13 (sorting nexin 13)
- HSPB8 (heat shock protein family B (small) member 8)
- EIF2S3 (eukaryotic translation initiation factor 2 subunit gamma)
- BDH2 (3-hydroxybutyrate dehydrogenase 2)
- SCGB1D2 (secretoglobin family 1D member 2)
- FGFR2 (fibroblast growth factor receptor 2)
- ST13 (ST13 Hsp70 interacting protein)
- MYLIP (myosin regulatory light chain interacting protein)
- BDNF (brain derived neurotrophic factor)
- CCNG1 (cyclin G1)
- UPK1B (uroplakin 1B)
- AHSA1 (activator of HSP90 ATPase activity 1)
- DNAJB1 (DnaJ heat shock protein family (Hsp40) member B1)
- SAT1 (spermidine/spermine N1-acetyltransferase 1)
- BEX3 (brain expressed X-linked 3)
- GPNMB (glycoprotein nmb)
- ACSF2 (acyl-CoA synthetase family member 2)
- NCALD (neurocalcin delta)
- PVALB (parvalbumin)
- HSPD1 (heat shock protein family D (Hsp60) member 1)
- GBP1 (guanylate binding protein 1)
- BAG3 (BAG cochaperone 3)
- SERPING1 (serpin family G member 1)
- LANCL1 (LanC like glutathione S-transferase 1)
- SCGB2A1 (secretoglobin family 2A member 1)
- VTCN1 (V-set domain containing T cell activation inhibitor 1)
- HSPA8 (heat shock protein family A (Hsp70) member 8)
- HSPA1A (heat shock protein family A (Hsp70) member 1A)
- PPID (peptidylprolyl isomerase D)
- LDHB (lactate dehydrogenase B)
- KRT23 (keratin 23)
- PRODH (proline dehydrogenase 1)
- JMJD6 (jumonji domain containing 6, arginine demethylase and lysine hydroxylase)
- ELF5 (E74 like ETS transcription factor 5)
- NUDT9 (nudix hydrolase 9)
- THUMPD1 (THUMP domain 1 NAT10 acetyltransferase adaptor)
- PHACTR2 (phosphatase and actin regulator 2)
- TENT5A (terminal nucleotidyltransferase 5A)
- CCT6A (chaperonin containing TCP1 subunit 6A)
- AIM2 (absent in melanoma 2)
- PRAME (PRAME nuclear receptor transcriptional regulator)
- FXR1 (FMR1 autosomal homolog 1)
- LY6E (lymphocyte antigen 6 family member E)
- RCN1 (reticulocalbin 1)
- FZD2 (frizzled class receptor 2)
- LPAR1 (lysophosphatidic acid receptor 1)
- COBL (cordon-bleu WH2 repeat protein)
- FHOD3 (formin homology 2 domain containing 3)
- MMUT (methylmalonyl-CoA mutase)
- DAB2 (DAB adaptor protein 2)
- VAV3 (vav guanine nucleotide exchange factor 3)
- TWF1 (twinfilin actin binding protein 1)
- CAV1 (caveolin 1)
- C1orf54 (chromosome 1 open reading frame 54)
- EIF4B (eukaryotic translation initiation factor 4B)
- DENND1B (DENN domain containing 1B)
- TOB1 (transducer of ERBB2, 1)
- HSP90AA1 (heat shock protein 90 alpha family class A member 1)
- SLC5A3 (solute carrier family 5 member 3)
- HSPH1 (heat shock protein family H (Hsp110) member 1)
- AKAP9 (A-kinase anchoring protein 9)
- MFAP5 (microfibril associated protein 5)
- GABARAPL1 (GABA type A receptor associated protein like 1)
- GRAMD2B (GRAM domain containing 2B)
- XBP1 (X-box binding protein 1)
- TMT1A (thiol methyltransferase 1A)
- EDN3 (endothelin 3)
- GOLGB1 (golgin B1)
- PLAGL1 (PLAG1 like zinc finger 1)
- TGM2 (transglutaminase 2)
- TOMM34 (translocase of outer mitochondrial membrane 34)
- HSP90AB1 (heat shock protein 90 alpha family class B member 1)
- PSPH (phosphoserine phosphatase)
- OSBPL9 (oxysterol binding protein like 9)
- EGFR (epidermal growth factor receptor)
- SCGB2A2 (secretoglobin family 2A member 2)
- ADIRF (adipogenesis regulatory factor)
- EIF4A2 (eukaryotic translation initiation factor 4A2)
- FAM13A (family with sequence similarity 13 member A)

Down-regulated or lower (100):
CBS, CYTH1, RELB, PNP, TF, MYBL2, FRZB, BHLHE41, KRT6B, TUBB2A, MMP9, THBS1, POLE2, EIF4EBP1, ID3, FABP5, TGFB1, FXYD6, IGHM, CLDN3, HBD, UPP1, CKLF, CCL5, ABCC3,
MMD, TUBB3, CILP, INHBA, NQO1, CD9, AKR1B10, ALAS2, CORO1A, SMAD7, NCAM1, VCAN, LSP1, EIF5A, SHB, CDCA4, EML3, JAG1, PRKCD, CEACAM5, LAPTM5, FCN1, FKBP11, MEF2C, MT1X,
KLF6, ABCB6, COL10A1, PRSS3, DHRS2, ID1, YBX3, MGAT2, SERPINE1, IER3, PRSS2, ACAT2, SYNGR3, HOPX, SLC39A14, HBB, CHST15, PYCR1, EBP, SLC7A11, LTF, TUBB2B, NFKBIA, ID2, DOCK4,
TM4SF1, CD36, PPIF, CDC45, AKR1C3, GINS1, PXMP2, CD24, ELOVL1, ZFP36L2, PAFAH1B3, AHSP, TUBB4B, GINS2, DTL, SNCA, LYZ, CCN2, ZMIZ1, F2RL1, CCL2, EFNA1, AKR1C2, CDC25A, CA1
